doxorubicin DB00997 human GSE58074 sample 3179
Homo sapiens, Enrichr library Drug Perturbations from GEO

Study: GSE58074
Set type: genes differentially expressed after treatment with a drug or compound
Resource: http://www.ncbi.nlm.nih.gov/geo/

Up-regulated or higher (373):
MSX1, OVOL2, FRAT2, BRD3, FLOT1, SOX8, SLC30A3, SERTAD1, FGF19, ARC, SKIDA1, SMIM14, GABARAPL1, NCKAP5L, IDH1, RHBDD2, ARID5B, TUBB2B, HELZ2, NT5C3A, KDM5B, COQ8A, H2AC8, SPANXD, H2AC17,
ALPG, GALR2, GSTM3, PLA2G15, TFAP2C, POLR2A, HLA-B, SNHG9, FAM234A, AAMDC, CTSF, ANKRD37, SLC44A2, ADIRF, H2AJ, KIAA2013, STXBP2, DRC10, H2AC18, STAT2, KRT8, ACE2, MAP1LC3B, MICB, KLF9,
NAA38, SLC6A10P, ISG15, DLX3, CRIP1, POR, EFHD1, EIF4A3, SDC4, SLC6A8, CD70, ID2, PPP3CA-DT, TRIM21, DBI, MLF2, PIM2, TWIST1, CBX4, CRELD2, RFX1, CEMIP2, PTGES, PCED1A, TMEM140,
NFE2L1, VASN, PLAT, H2AC20, DEDD2, PIMREG, SUPT4H1, BTG2, KCTD13, DNAJC22, NEU1, H2BC7, CLDN7, H2BC21, TMEM134, CCN2, RGS2, DOLK, CHCHD7, TENT5A, CFAP119, ZCCHC17, SPSB1, ZCCHC12, ISYNA1,
TIMP2, NIPAL3, CTSV, CDC25B, HBP1, HBEGF, FUCA1, BAMBI, HLA-E, HOXC13, ARHGEF17, MAGT1, CCNA1, HBA2, CITED2, CABYR, ATP1A1, CGN, AKR1B10, NARF, ENDOG, NEFH, PGD, CARD19, FBP1,
GSTT2, MIMS2, CCL26, ABHD15, MYLIP, TMEM158, HTATIP2, TUBB2A, THAP10, DUSP19, SLC30A1, SPANXC, ZNF488, SLU7, MLEC, SERTAD4-AS1, EPHA4, HAPLN3, SLC49A4, FOSB, EPOP, SP2, TENT5C, RMC1, PLAAT4,
PPP2R3C, CDK2AP2, UBE3B, CENPT, GPRC5A, RDH10, IRF7, CYP1B1, H2AC6, EPHA2, HS3ST2, ALPP, MARCKSL1, HOXA5, CHST7, SLC13A5, SOX9, PHETA1, FAM222A, ABTB2, TRIM26, NINJ1, CNKSR3, IRX2, ULBP1,
TRAFD1, DDIT4L, TAF10, PTDSS1, H3C4, H2AC25, INSM2, NDUFA2, SOX18, LRATD2, APOD, LYPD1, POU3F1, H4C8, LOC729970, MRPS6, MXD4, TUBA4A, MAFG-AS1, FOXO4, SPANXA1, RGCC, BRMS1, CA2, RTP4,
ATP2B1-AS1, RAD9A, NUDT16L1, NMB, IBA57, TK1, XAB2, AGPAT2, H3C8, MIR9-1HG, ACAA1, HSPA2, DCXR, TMEM60, RBM38, YPEL5, DIO3, RHOBTB3, MAFB, IFI44L, IMPA2, IL6, NRIP3, ULBP2, GFI1,
HOXD1, ZNF280A, DAPK1, KIFC2, HSPB3, CKB, H3C7, HCP5, SLC44A3, CCN3, RNF167, PRDX6, IFI30, GLRX, DUSP5, H3C10, SLPI, CEBPA, CCDC3, FOXC1, GPX4, ANXA2R, CFB, BCL6, PPL,
H3C11, USP18, FZD9, KRT3, TOR1B, CRABP2, TUBB3, KRT80, DLL1, RNF39, FURIN, ASF1B, PI3, ABCD1, SURF1, IRF3, RRAGA, SAMD9, CD27-AS1, SLC41A1, IGFL1, RNF19B, CSRNP2, ADM, GADD45B,
MYH10, PTMS, COQ10A, CBR3, RASD1, ACSS1, C12orf57, DDIT3, KRT9, CLTRN, CCM2L, RNF181, ENO3, CLIC3, HERC5, CST6, OASL, CDKN1C, GADD45G, CDIPT, GTF2B, GPNMB, FSTL1, GDF15, COBLL1,
KRT13, CHMP1B, CDC25C, SAT1, HOOK2, IFIT2, NADSYN1, CREG1, H2AC19, OLR1, IFIH1, TNFSF10, FAM107B, LINC00294, UCA1, MOAP1, FADS1, DUSP1, DUSP28, ACTA2, MCOLN1, HSPB8, RSRP1, TXNRD1, FOS,
CSRP2, COMP, AP3B2, RAB5B, ESPN, HCFC1R1, SPANXA2, ALKBH2, LCMT2, CABLES1, FBXO32, SERPINB1, VPREB3, CRTAC1, CYSRT1, SLC16A3, CRISPLD2, TMEM45A, EPOR, EPHX1, MPC2, STC2, TMEM171, LPCAT3, NTF3,
IFIT3, UBTD1, NTN4, TP53INP2, ACLY, ZCCHC24, RPP25, EIF2B2, OAT, NXF1, TNFSF9, H2BC11, CXADR, SLC16A10, SLC25A4, RAET1G, DHDH, CLDN1, ATG2A, ZMYND15, FOXQ1, SLC4A11, BMP4

Down-regulated or lower (227):
RAC2 PMEPA1 LPP PLEK2 OSGEP COL22A1 WDR54 PATL1 TIGD5 CTSK FAM241B SFXN4 PHLDA1 MALL LAS1L ADSL GNB1 NIP7 CAV2 THBS1 CDH11 SNAR-A1 METTL5 COQ3 SF3A3
EIF4A2 CDT1 S100A3 PFAS PSMD14 TMEM138 TMEM154 MRFAP1 ARPC5 HNRNPA1P10 SH3PXD2A RBM3 TNC DUS2 DIS3L RTTN FAM120A S100A2 HEATR1 ARAF IL13RA2 PTGS2 MAP4K2 STMN3 NPM3
PLAU AGO2 TRA2B SLC7A1 F3 FHOD3 FLNB TNFRSF12A NUP37 PTHLH BCKDK SLC25A22 SAAL1 AMTN GSK3B FERMT1 RP9 PGAP2 CDCA4 SCG5 PTPMT1 MAPKAPK3 FAAP100 PTPRK TRIP13
CHLSN SQLE LAMC2 INPP4B CCNF LSM2 IFTAP SRSF1 C1orf174 ARL2BP JAG1 SNAI2 POLA2 RBM14 PUS7 MMP9 ACTG1 EPRS1 VPS29 EFHD2 IL1A EXOSC8 TIMCC CHMP4A HNRNPA1P33
SPOCD1 PDCD2L FLRT2 BCAT1 GSTO2 CMSS1 PWP1 BOD1 EIF3A HNRNPD SLC37A4 TSPAN5 GNA15 TUBB MRGBP BCAR3 BOP1 NUTF2 TRABD SYNCRIP MRPS17 DPH5 HAUS7 SRPRB TRAM2
RAI14 RNA28S5 ACTN1 EGLN2 GMFB ZW10 MIR205 GJB6 AP1M1 SORL1 IL1B RPS7 MED20 PLSCR3 MOK PEA15 LDLR DRG1 GARS1 LCP1 SSR1 NELFE RAB10 SACK1A NAPRT
ITGA2 IRAK2 SOWAHC SERPINE1 PLCH2 MRPS10 MAP3K7CL PTPN11 TOMM20 CCL20 UBE2E2 MRPL15 LPXN G0S2 BCL2L2 NXN TRAPPC3 NSMCE4A UCK2 PARP1 EVL ZNF22 SRSF6 ETS1 TRIB3
GPSM2 E4F1 PPM1F PDXK CEP20 PXDN AFAP1L2 CCND2 TMBIM4 RASIP1 NAT10 TENM3 CFAP251 CDK6 PHLDB1 BAIAP2L2 TIPARP RAB11A BRAT1 NT5C COMMD7 MTSS1 ADISSP PTBP3 GPX8
ANO1 GORASP2 PPP1CC PIGU DYNLT2B RPL21 RRAS CAB39 APCDD1L TPCN2 GSTO1 ZBED2 ALDH18A1 DPYD TMEM204 HDDC2 CSPG4 CLDN12 E2F4 DEK CARD10 PRMT3 RTCA ABCA1 EXOSC2
RFTN1 CDC26
